Organism: Homo sapiens
Source: Enrichr library LINCS L1000 Chem Pert Consensus Sigs
Set type: genes differentially expressed after treatment with a drug or compound
Resource: https://maayanlab.cloud/sigcom-lincs/#/Download

Up-regulated or higher (246):
ACSL5, ADCY9, ADIRF, ADRA2A, AKR7A2, ANK2, ANKS1A, AOC1, AQP3, ARHGAP45, ARHGEF40, ARL4A, ASB13, ASS1, ATXN7, BASP1, BCL2L1, BRD2, BRD4, BTG1, BTN3A1, BTN3A2, C2CD5, CACNA2D2, CAMKK2,
CCL19, CCL4, CCL5, CD8A, CDH17, CDKN1B, CHMP4A, CHN1, CLU, COCH, CPA3, CPM, CREBBP, CSRP1, CTBP1, CTSW, CUTA, CXCL14, CYFIP2, CYTIP, DACH1, DEGS1, DGKZ, DLK1, DNAJB1,
DNAJC12, DNASE1L3, DUSP7, EFNB2, EPHB2, FBXW12, FCGBP, FGFR1, FKBP9, FZD10, FZD2, GALC, GALNT11, GALNT6, GMPR, GNA11, GNG11, GOLGA8H, GPM6B, GPRC5B, GREM1, GRWD1, GSTM3, GUCY1A1, GUSB,
GZMA, GZMK, HAUS2, HMGN3, HSD17B11, HSPA1A, IKZF1, IL7R, ISYNA1, ITM2A, JADE2, JCHAIN, JUND, KDM5D, KLRB1, KLRK1, KRAS, KRT1, LAMA5, LDOC1, LEF1, LEPROTL1, LGR5, LPAR2, LPL,
LSM5, LY75, MAF, MAGEA3, MATN2, MAZ, MCTP1, MDK, MEPCE, MFHAS1, MGLL, MGRN1, MID1, MINK1, MXI1, MXRA7, MYBL1, MYO1F, NAV2, NCOA2, NDE1, NEFH, NELL2, NETO2, NFYC,
NID1, NME3, NOTCH2NLA, NPTX2, NRIP1, OLFM4, P3H2, PAEP, PAPSS2, PARP8, PBLD, PCCA, PCOLCE, PDE10A, PDE2A, PDGFC, PENK, PGLS, PHC2, PHF20, PIK3IP1, PLA1A, PLAGL1, PLD3, PLEKHA5,
PLPP3, PLSCR3, PLXNA1, PLXNC1, PLXND1, PNMA1, PPM1H, PPOX, PROM1, PRR5, PTGDS, PTN, PTP4A2, QPRT, QSOX1, RABEP2, RAI2, RASA4, RASGRP1, RBPMS, RCN1, RELN, RNF187, RNF19B, ROBO1,
RPS4Y1, RTN1, RUNX3, SAMSN1, SCAND1, SCG5, SCUBE2, SDC3, SEMA4C, SEMA5A, SEMA6A, SERPINA1, SERPINE2, SFN, SLC16A6, SLC30A1, SLC37A4, SLC3A1, SLC7A8, SLCO4C1, SORBS3, SPATA20, SRGN, STAG2, STC1,
STC2, STK10, STUB1, SUPV3L1, SUV39H1, TAX1BP3, TBL1X, TFF3, TFPI2, TIAM1, TLE1, TMEM176A, TMEM176B, TNFRSF21, TNFRSF25, TNS3, TOB1, TPSAB1, TPSB2, TRIM8, TSC2, TSPAN4, TUBA1A, TUBB2B, TWNK,
TXLNA, UGDH, UROD, USP22, USP7, VNN1, WDR13, WDR45, WDTC1, WFDC1, WIPI2, XCL1, XPNPEP1, ZBTB20, ZBTB7A, ZMYND8, ZNF148, ZNF160, ZNF423, ZNF611, ZZEF1

Down-regulated or lower (246):
ABCA6, ABHD17B, ACLY, ACP1, ACTB, ADA, ADM, AKR1B10, ALDH1A1, ALDH1A3, ANXA1, ANXA3, AP1S1, AQP4, ARL1, ARL6IP5, ARPC5, ATAD2, ATG5, ATP5F1C, ATP6V1G1, B2M, B3GNT2, B4GALT1, BAALC,
BAG2, CA2, CALCRL, CALD1, CALR, CANX, CAPRIN1, CAV1, CAV2, CCK, CCNL1, CCT4, CCT8, CD164, CD59, CD9, CDC42, CDC50A, CHI3L2, CHMP2B, CHMP5, CLDN7, CLDND1, CLIP1, COG5,
COL11A1, COL8A1, COMMD10, COPS2, COPS7A, CORO1C, CSTB, CTSH, CTSZ, CTTN, CYFIP1, DAD1, DAPK1, DAZAP2, DCUN1D4, DHRS3, DLD, DLST, DNAJA1, DSE, DSTN, EFEMP1, EIF2S3, EIF4G1, EIF5,
EIF5A, ELAVL1, ELL2, EMP1, ERGIC2, ETHE1, EXOC5, FABP5, FABP7, FAM3C, FDX1, FLNB, FOSL1, FOXC1, FXYD3, GALNT12, GASK1B, GDI2, GHITM, GLUL, GMPR2, GNA13, GNAI3, GPRC5A, GPX1,
GSN, GTF2A2, GTF2H1, GTF2I, HACD1, HACD3, HEBP2, HIPK3, HNRNPC, HNRNPF, HOXB6, HSP90AA1, HSPA5, HSPD1, HSPE1, ID3, IDH3A, IFNGR1, IFRD2, IL1A, IPO7, IRF6, IRF8, ITGA6, KCTD20,
KLF6, KPNA4, KRT19, KRT7, LIMA1, LMAN1, LMO4, LTF, MALL, MCL1, MDFIC, MDH1, ME2, MFAP5, MGST3, MOB4, MPZL2, MRPL42, MRPS16, MTUS1, MYBPC1, MYO1B, NEK7, NFYA, NMD3,
NNT, NQO1, NUDT9, OXA1L, PADI3, PALLD, PAXBP1, PCID2, PCNA, PDAP1, PDE4B, PDIA6, PEA15, PGAM1, PGD, PHF11, PITX1, PLA2G2A, POSTN, PPA1, PPP6C, PRDX1, PRNP, PSAP, PSG5,
PSMA1, PSMA3, PTBP3, PTP4A1, RAB1A, RAB23, RAB25, RAB4A, RAB5C, RAD23B, RALB, RCN2, RDX, RGCC, RHOA, RPRD1A, RSL24D1, RSRC2, S100P, SCAMP1, SCEL, SCP2, SCRG1, SCYL2, SELENOT,
SERPINA3, SERPINB2, SET, SF3B1, SH3YL1, SLC16A1, SLC1A1, SLC2A10, SLC9D1, SNX5, SPTSSA, SRSF1, SRSF10, SRSF5, SSR1, SSR3, STX12, SUMO1, TACSTD2, TAGLN2, TCL1A, TFDP1, TFRC, TGFBR2, THBS2,
TMBIM1, TMED10, TMED9, TMEM126B, TMEM230, TMEM50B, TMOD3, TPD52L1, TPM4, TRAM1, TRIM22, TSPAN1, TUBB, TXN, UBA6, UBE2H, UPK1B, WASHC4, YIPF5, YME1L1, ZBED2

Gene set: Erythrosine
